Gene list: CPC013 SKB 24H-s1175-10.0
Species: Homo sapiens
Database: Enrichr library LINCS L1000 Chem Pert
Set type: genes differentially expressed after treatment with a drug or compound
Resource: https://clue.io/

Up-regulated or higher (28):
CEP104, BSPRY, GRIN1, HSPH1, CRK, FBXO21, DICER1, ATP5PF, MYO1F, MELK, ZNF83, CHML, CALU, CBLB, NRG1, NOX4, TCP10L3, CCNC, DCAF11, ITGA2B, CALY, CENPC, DDX19A, ZNF821, PRNP,
COMT, KCNJ12, L1CAM

Down-regulated or lower (47):
ASAP3, ATP6V0E1, SNCA, HDGFL3, RBM6, C11orf71, FAM50A, CCDC144A, RBM15B, SLC5A6, HLA-DMA, NOSIP, FAM149B1, SMYD3, LGI1, RRP8, ADAM17, ALG12, PLEKHH3, BUB1, BCR, PIK3C2B, GLP2R, ACOT7, TRIM13,
PRCP, CA4, CHMP6, ARL3, ADH5, CDC40, CDC45, CD3E, GATA3, HGD, CAMKK2, ARHGAP25, ASRGL1, FGF8, CCL8, HSD17B11, PLS1, GRM5, LINC01565, PTPN21, DHX29, EIF1
